# LJP005 A549 24H-dasatinib-1.11

Organism: Homo sapiens
Source: Enrichr library LINCS L1000 Chem Pert
Set type: genes differentially expressed after treatment with a drug or compound
Resource: https://clue.io/

Up-regulated or higher (84):
- RNASE4 (ribonuclease A family member 4)
- CA12 (carbonic anhydrase 12)
- GMDS (GDP-mannose 4,6-dehydratase)
- TENT5A (terminal nucleotidyltransferase 5A)
- PROS1 (protein S)
- DDX17 (DEAD-box helicase 17)
- BTG1 (BTG anti-proliferation factor 1)
- TM4SF20 (transmembrane 4 L six family member 20)
- ASS1 (argininosuccinate synthase 1)
- DNAJC12 (DnaJ heat shock protein family (Hsp40) member C12)
- ZFP36L2 (ZFP36 like 2 zinc finger CCCH-type)
- RNF144A (ring finger protein 144A)
- AKR1C2 (aldo-keto reductase family 1 member C2)
- MAPKAPK2 (MAPK activated protein kinase 2)
- IRS2 (insulin receptor substrate 2)
- SULT1A2 (sulfotransferase family 1A member 2)
- RAP1GAP (RAP1 GTPase activating protein)
- TIMM22 (translocase of inner mitochondrial membrane 22)
- TSPAN8 (tetraspanin 8)
- SLC24A3 (solute carrier family 24 member 3)
- AGR2 (anterior gradient 2, protein disulphide isomerase family member)
- INAVA (innate immunity activator)
- GPX2 (glutathione peroxidase 2)
- PDE4B (phosphodiesterase 4B)
- PBX1 (PBX homeobox 1)
- RRBP1 (ribosome binding protein 1)
- KRT14 (keratin 14)
- CEACAM5 (CEA cell adhesion molecule 5)
- CPS1 (carbamoyl-phosphate synthase 1)
- TFF1 (trefoil factor 1)
- AGTR1 (angiotensin II receptor type 1)
- UGT2B28 (UDP glucuronosyltransferase family 2 member B28)
- CEACAM6 (CEA cell adhesion molecule 6)
- VDAC1 (voltage dependent anion channel 1)
- MTUS1 (microtubule associated scaffold protein 1)
- PRRC2C (proline rich coiled-coil 2C)
- FCGBP (Fc gamma binding protein)
- OLFML2A (olfactomedin like 2A)
- ANXA13 (annexin A13)
- VAMP2 (vesicle associated membrane protein 2)
- CAMK2N1 (calcium/calmodulin dependent protein kinase II inhibitor 1)
- CP (ceruloplasmin)
- NTS (neurotensin)
- TOX3 (TOX high mobility group box family member 3)
- SLC12A2 (solute carrier family 12 member 2)
- ATP2A3 (ATPase sarcoplasmic/endoplasmic reticulum Ca2+ transporting 3)
- CD55 (CD55 molecule (Cromer blood group))
- AKR1C3 (aldo-keto reductase family 1 member C3)
- S100P (S100 calcium binding protein P)
- SF1 (splicing factor 1)
- HSPD1 (heat shock protein family D (Hsp60) member 1)
- LGALS8 (galectin 8)
- SCNN1A (sodium channel epithelial 1 subunit alpha)
- AZU1 (azurocidin 1)
- TNFSF10 (TNF superfamily member 10)
- GLUL (glutamate-ammonia ligase)
- CDH17 (cadherin 17)
- GPM6B (glycoprotein M6B)
- KAZN (kazrin, periplakin interacting protein)
- PIK3R1 (phosphoinositide-3-kinase regulatory subunit 1)
- IGKV1-5 (immunoglobulin kappa variable 1-5)
- LGR4 (leucine rich repeat containing G protein-coupled receptor 4)
- APOD (apolipoprotein D)
- LGALS4 (galectin 4)
- MUC5B (mucin 5B, oligomeric mucus/gel-forming)
- ELF3 (E74 like ETS transcription factor 3)
- PERP (p53 apoptosis effector related to PMP22)
- PTGS2 (prostaglandin-endoperoxide synthase 2)
- CAST (calpastatin)
- AKR1C1 (aldo-keto reductase family 1 member C1)
- IGFBP1 (insulin like growth factor binding protein 1)
- AQP3 (aquaporin 3 (Gill blood group))
- EPS8 (EGFR pathway substrate 8, signaling adaptor)
- ERBB3 (erb-b2 receptor tyrosine kinase 3)
- NRIP1 (nuclear receptor interacting protein 1)
- LAMB1 (laminin subunit beta 1)
- CRIP1 (cysteine rich protein 1)
- BCL3 (BCL3 transcription coactivator)
- NDRG1 (N-myc downstream regulated 1)
- ABCC3 (ATP binding cassette subfamily C member 3)
- CBR3 (carbonyl reductase 3)
- LDLR (low density lipoprotein receptor)
- SPDEF (SAM pointed domain containing ETS transcription factor)
- CES1 (carboxylesterase 1)

Down-regulated or lower (44):
ALOX5, ASNS, BCAT1, CCL2, CCN1, CD52, CD59, CDC42BPA, CHAC1, COL1A1, COL4A1, CST6, CTSZ, DENND2D, DSE, EFEMP1, EMP1, EPHB2, FOSL1, GAL, GPER1, GREM1, HOPX, LRRC17, MAPK13,
MICB, NIBAN1, NT5DC2, OSBPL3, PEA15, RBP1, RGCC, SCG5, SERPINE1, SERPINE2, STK17A, TFPI2, TM6SF1, TNFRSF12A, TPM1, TSPAN5, TUBB6, TXNDC9, WNT5A
